Gene set: 9hr tunicamycin
Species: Rattus norvegicus
Database: Enrichr library TG GATES 2020
Set type: genes differentially expressed in rat or human cells and tissues after a compound
Resource: https://toxico.nibiohn.go.jp/english/

Genes (832):
Mgat2, Slc25a25, Tmem39a, Il33, Tmcc1, Klf11, Tbc1d14, Hacd2, Gbp2, Rnf146, Grb10, Ccne2, Gck, Ppp1r15a, Otud6b, Minpp1, Mbnl2, Saraf, Uri1, Oplah, Yeats2, Ddx21, Plxnb2, Armcx3, Cdc73,
Sdad1, Pcp4l1, Adcy6, Rad17, Irf2bp2, Hdhd3, Slc25a33, Zfp618, Fndc3b, Mtmr14, Txnl4b, Tex10, Mical3, Tnfrsf12a, Ltv1, Tsc1, Fbxo33, Fkbp5, ZNF436, LOC100911806, LOC100911534, Ghitm, Reep6, Osbp, Tk1,
Siae, Vav2, Mcl1, Riok3, Atosa, Plxnb1, Myo18a, Pvr, Zfp142, Bcar3, Myo5b, Trmt61a, Klf10, Abcg2, Klf6, Gpt2, Tln2, Lmnb1, Tat, Mex3c, Rfc4, Pak1ip1, Smad5, Mif, Khnyn,
Isyna1, Fip1l1, Glyctk, Ehd4, Ccar1, Nolc1, Slc25a23, Plekha1, Afg2a, Mideas, Rcan2, Polr3d, Plk2, Ddit3, Hmgn3, Nop56, LOC102546572, Spa17, Serf1, Kdm6a, Tpp2, Fbxo30, Hnrnpdl, Hsp90b1, Mettl16,
Eppk1, Zfp467, Cep152, Krr1, Diaph1, Ndel1, Chac1, Arsb, Nrep, Mab21l3, Scpep1, Slc30a7, Nectin1, Riox1, Slc67a2, Nudt9, Arl1, S100a4, Neurl3, Ldhd, Dzip1, Baz1a, Fam8a1, Eif1a, Sorl1,
Ggct, Smchd1, Herpud1, Eogt, Maf1, Nifk, Ier2, Ttc36, Creld2, Ets2, Asns, C5h1orf122, Ireb2, Shc4, Srsf6, Rnmt, Lgalsl, Cep104, Tab3, Heatr1, Atxn2l, Utp3, Rassf1, Golm1, Entpd4,
Igfals, Vps37a, Parp16, Sptbn2, Coxfa4l3, Ldlr, Elf1, Pop5, Cxcl10, Junb, Dnmt3a, Wdr3, Prcd, Tsku, Mtmr4, Pdrg1, Dnaaf9, C12h12orf76, Lrp5, Gopc, Tepsin, Ccnb2, Bmf, Tafa1, Dnajb11,
Rfc5, Ca2, Rbm15b, Rab5a, Wdr44, Wee1, Ltbp4, Kif20a, Ccl26, Klf3, Eif2b3, Swsap1, Lmo7, Pnn, Arrdc4, Lrp11, Anp32a, Armc9, Osbpl1a, Nop58, Tgfa, Nars1, Ufm1, Cyld, Cxcl1,
Gnat1, Siah1, Rpp25, Prkcz, Tsc22d2, C1h19orf12, Rcc2, Tspyl1, Tma16, Ccdc149, Ehhadh, Hnrnpu, Gstcd, Slc35e3, Stk40, Rassf8, Trim27, Hmox1, Atf3, Agtrap, Ddah1, LOC100911553, Cxcl12, Tbc1d9, Mga,
Rrp8, Flvcr2, Dynlt3, LOC100910558, Pdp2, Lrrc59, Cyp1a2, Gypc, Zcchc24, Chek1, Retreg3, Kdm7a, Mgll, Abtb3, Zfp386, Mboat1, Rpf2, Lysmd2, Ctps1, Gdf15, Ifit2, Nck1, Srxn1, LOC102550606, Bet1l,
Trim2, Atf4, Tpcn1, Sidt2, Ube2h, Usp6nl, Fmo4, Adamts7, Jun, Wipf1, Rexo4, N4bp2l1, Cux1, Otub2, Gucd1, LOC100911038, Gadd45a, Ccdc134, Rrp12, Ppp2ca, Gucy1b2, Oard1, Gpsm2, Alg12, Pet100,
Gin1, Nol8, Pigt, Lepr, Zfp280c, Sec23b, Slc25a48, Arfip1, Gpr155, Gar1, Npl, Pxdc1, Syncrip, Rasgrp3, Sfr1, Gldc, Tcf19, Gata4, Spc24, Fgd4, Med7, Pmepa1, Qtrt1, Rnf185, Polr1b,
Jund, Lrp3, Dnajb9, Lypd8l1, Dnajc3, Atf6, Zbtb1, Dlg3, Spsb1, Golph3l, G0s2, Atp6v1b2, Cinp, Abcb1a, Dag1, Pcnx3, Nup153, Map2k1, Grhl1, GM28035, Tbl1x, Slc44a1, Nol9, Cd44, Tet3,
Itga6, Akap17a, Abca3, Wars1, Acot2, Eva1a, Pelo, Gtpbp4, Slco2a1, Dio1, Arl14ep, Wdr43, Nfkb2, Ndc1, Trmt6, Golt1b, Nacc2, Papss1, Foxk2, Syngr1, Igf2r, Fam184a, Mrps18b, LOC102547700, LOC102550246,
Zbtb10, Amigo3, Actn4, Meox2, Hyou1, Polg2, Cep57, Cryl1, Mdfic, Pgam5, Pdk4, Slc7a1, Rnf138, Mllt3, Ppat, Nans, Ccdc86, Hinfp, Edrf1, Urb1, Lamtor3, Usp1, Tesk2, PRSS43, Eif3d,
Pck2, Selenos, Slc10a2, Tsr1, Zfand2a, Mxi1, Lysmd3, Serinc5, Brf2, Veph1, LOC102549726, Cks1b, Tbc1d31, Pde4b, Rnf4, Cdca3, Ulk2, Egr2, Tom1l2, Tspyl2, Polr1f, Tfg, Srsf10, Rdx, LOC102557354,
Pdzrn3, Mtf1, Atp23, Eef1akmt2, Ctsl, Dnajc13, C1h19orf48, Casp3, Eif1ad, Enpp5, Dnajb5, Cflar, Cmpk2, Tifa, Ptprs, Cask, Eif2ak3, Rhbdd1, Tle5, Synpo, Tmem47, Nedd4l, Fbxl12, Galnt11, Slc35b1,
Hars1, Phldb2, Aebp2, Fmo1, Tef, Sltm, Ube2d1, Lpin1, Eef2k, Nmd3, Rnf144a, NAIP3, Sdf2l1, Zfp202, Cobl, Svil, Aqp8, Vps13c, Cyp7a1, Adgrl1, Tgif1, Ago1, Cd59b, Chd1, Upp1,
Bmal1, Rhob, Shroom3, Lima1, Anapc16, Gcnt2, Kat14, Otud4, Herc6, Mpdz, Snx27, Kdm3a, Zfp330, Ch25h, Ctla2a, Emd, Sec24d, Kdm5c, Rab24, Tbc1d15, Nfia, Atp6v0a2, Vars2, Traf2, Pde6d,
Ndst1, Epc2, Caprin2, Ermp1, Ube3al1, Nap1l5, N4bp1, Ccng1, R3hdm2, Kdm6b, Gls, Dimt1, Chac2, Gapvd1, Rnf141, Vhl, Anapc2, Ptprc, Xk, Stbd1, Zc3h8, Sel1l, Hcfc2, Prelid2, Nopchap1,
Ube2g2, Fgf21, Gnl2, Fcnb, Rnaseh2a, Lyz2, Foxa1, Casp4, Gdap2, Nceh1, Sema4g, Elovl2, Gtpbp2, Eola1, Ing1, Slc6a4, Arcn1, Ube2j1, Inhbe, Tp53inp1, Bysl, Adh1c, Xiap, Tcf7l1, Hspa5,
Atxn7l1, Poglut3, Asb3, TIC1, Prrc1, Afp, Tnfrsf21, Gas6, Kank2, Cd24, Rora, Tdrd3, Mest, Vldlr, Tbccd1, LOC102554026, Ccl22, Tmed3, Dpm1, Rab40b, Crebzf, Myorg, Fxyd1, Relb, Wasl,
Il2rg, Pdcl, Runx1, C7h19orf25, Rsad2, Ccl4, Arid5a, Cdkn1a, Fibin, Arhgap24, Itfg2, ZMIZ1OS1, Hook3, Ppan, Wdr75, Dennd2d, Rnf181, Dyrk2, Tbx3, Krt10, Foxa3, Atxn1l, Arhgef18, Rgs2, Cptp,
Mical2, Pbsn, Slc7a11, C2cd5, Jpt2, Ccl3, Slc39a6, Slc22a4, Abcb6, Rsrp1, Kdm5a, Calu, Corin, Plaa, Phlda3, Tmem98, Sema3c, Pclaf, Phtf1, Fbxo27, Rars1, Znrf2, Enc1, Orc2, Dpp8,
Arl4a, Cdkn3, Ripk4, Pdia4, Igfbp1, Atp2a2, Clcn6, Pard3, Inhba, Hjv, Brix1, ALDR5, LOC100910424, Ddx50, Zfp189, Thoc5, Jmjd6, Prr5, Aen, Trak1, Adh4, Rapgef5, Zbtb7a, Eif4ebp2, Dpy19l3,
Cdc25a, Ell2, Zcchc7, Dnaja3, LOC100912041, Rad23a, Gmppb, Onecut2, Inip, Nip7, Zc3h7a, Plpp5, Slc39a10, Pus3, Osgin2, Phtf2, Fn3k, Sdc1, Myc, Appl1, Zbtb21, Manf, Rab11fip5, Mcm10, Cyth2,
Kiaa0232, Rnd2, Ctdsp2, Piga, Tmem41b, Sesn2, Rbp1, Zbtb4, Akr1c3l1, Rnaseh2c, Slc43a1, Gramd4, Abraxas2, Mpzl2, Ticam1, Irx1, Tasor2, Akap8, Arfgap1, Cdr2, Gnpnat1, Ints1, Slc13a3, Topbp1, Dxo,
Ptprf, Crip2, Ankrd37, Mef2c, Kif16b, Slc38a9, Uba5, Stk17b, Rtn4rl1, Stx5, Apela, RGD1564480, Usp36, Dram1, Agl, Irf1, Sec22b, Ip6k2, Lrif1, Extl3, Cyp2d4, Cgn, Cebpz, Mak16, Trib3,
BCL2A1A, Nmrk1, Atosb, Clcn3, Slc38a2, Tent5a, Btg2, Cebpd, Enoph1, Slc3a2, Coq10b, Nktr, Slc9a6, Fgf1, Xcl1, Rassf4, Vps13d, Tbpl1, C9h2orf69, Nupr1, Fem1c, Atp11a, Ppil4, Xkr8, Nat9,
Spata2, Pdp1, Id1, Timp2, Manea, Pcnx1, Atf2, Slc46a3, Cdkn2aip, Tfe3, Rapgef2, Ripk2, Zfpl1, Lyplal1, Sars1, Mknk2, Pttg1, Nr4a3, Aftph, DENN2B, Slc4a1, L3hypdh, Nudcd1, Xpot, Zfp703,
Zfp280d, Rab11fip4, S1pr1, Slc35e1, Plek, Gpr68, Hes1, Cxcl9, LOC102552369, Tnrc6b, Cdk13, Slc22a23, Sfxn5, Zfp639, Ifrd1, Tfb1m, Lpar6, Gne, Ppm1k, Icoslg, Spring1, Steap4, Arfgap3, Slc20a2, Mis12,
Cebpb, Slc1a4, Tgm2, Pprc1, Xpnpep2, Tbl1xr1, Rab6a, Rnf8, Zfyve26, Slc1a5, Ptrh2, Exosc1, Gpatch4, Ero1b, Btg3, Fzd4, Rab4a, Adh7, Gpr146, Csad, Tnfaip3, Csrp2, Raph1, Tsc22d3, Nrcam,
Hopx, Asl, Bhlha15, Lmo4, Iars1, Ufl1, LOC100909675, Cd83, Paxbp1, Tppp, Zfp568, Kcnk5, Bfar, Lrrn4, Pcbp4, Mylip, 4933427D14Rikl, Selenok, Ankrd46, Prpf4b, Egr1, Mims2, Tp53rkb, Zbtb18, Edem1,
Mthfr, Acer2, Id2, Nup54, Slu7, Il23a, Mafk
